Organism: Homo sapiens
Source: Harmonizome dataset Carcinogenome Chemical Perturbation Carcinogenicity Signatures
Set type: small molecule perturbation
Association: gene-small molecule perturbation associations by differential expression of gene following small molecule perturbation
Measurement: gene expression by L1000 assay

Increased expression (237):
UBQLN2, KIFBP, INPP1, TIMP2, DNAJB2, TXNRD1, LCN2, MVP, CLPX, VAT1, IER3, TRIB3, MTHFD2, BZW2, EGR1, STX1A, FOSL1, SQSTM1, CDPF1, LRP10, FHL2, SQOR, NANOS3, PNKP, ZFP36,
NPC1, PRKCQ, POLD4, CASC3, CEBPD, MYC, PPARG, GPER1, IGFBP3, TOMM34, CAB39, ACOT9, IL4R, DSG2, NR1H2, TRIB1, RALB, SOX4, CYCS, RFNG, EIF4EBP1, ISOC1, AARS1, PRKCD, DNM1,
GSTZ1, PCDHB11, INPP4B, TERF2IP, ATP6V1E1, GTF2E2, MACF1, MICALL1, ARHGEF2, DYNC1H1, PHKA1, DUSP6, KLHL21, MAMLD1, DRAP1, MYH9, UBR4, TBC1D15, CDC42BPB, NUP58, PYGB, GFOD1, CSNK1E, CNPY3, GLRX,
PPARD, MBNL1, ABL1, SKIC2, PTPN12, HGS, TICAM1, KDM5C, NMU, ALAS1, CHN1, SAA2, SUN2, TXNL4B, CDK7, ITGA5, GDI1, DDIT4, YARS1, MBNL2, SMAD3, MEST, IKZF1, PXDC1, TP53BP2,
HSD3B2, BIRC3, JOSD1, CHIC2, PLK3, BLVRA, POLH, ARAP2, FBXO7, ZYX, C2CD2L, SERPINE1, BYSL, MT1G, UBA1, PSMD2, DYNC1I2, PHC2, ADO, DLGAP4, MGLL, ITGB5, SYNGR3, OSGIN2, SARS1,
CLIP4, MAFF, WDTC1, GIPC1, H2BC6, GFPT1, STAP2, GRB10, MAG, NPDC1, HECTD3, PCK2, PLOD3, DFFA, CCDC68, BIRC2, CAMTA2, PDGFA, NT5M, TGM5, PDZD8, IL37, FLNB, MAP1S, SH3GLB1,
TMEM184B, EIF3D, ATG2A, MMP1, AGFG1, ST18, EPN2, MAST2, TRIM13, ELOVL4, DNMT3A, RAPGEF5, ZNF358, TESK1, FEZF2, ITGB3, ABHD4, HTRA1, E2F2, ITGAV, PRAF2, GARS1, IL7R, NXF3, KDM6B,
SPSB1, WDR13, LIF, VGLL4, CDC42EP1, ATG14, PPM1A, IGFBP1, PACSIN1, PTPN14, NFKB1, PHLDA2, IGF2BP2, LGALS8, BCAR3, ADGRE5, SF3A2, CYP19A1, APMAP, CYTH2, MAPKAPK2, MT1H, KDM5A, ELOVL5, MIER2,
ARHGAP22, ZMIZ1, MAP7D1, MMAB, DOCK5, VPS37B, TRPC4AP, SDC4, ITPR3, DVL1, GPATCH8, AGPAT4, STXBP2, DYNLT3, ZFP69B, RPS6KA2, FSCN1, FAM222B, MOG, KLF7, H2BC21, CCL20, SLC4A7, PIP5K1C, EPS8L3,
IL18R1, IL18RAP, BTG1, WDR44, SCT, BABAM2, CCDC57, STBD1, GADD45A, CTTN, DIPK1A, RELB

Decreased expression (242):
LDHD NT5DC2 TCTN1 B4GAT1 MELK CNDP2 IARS2 CCNB1 RPS4Y1 AURKB BLCAP CEBPA DERA PLEKHJ1 MYBL2 HMGCR CDK1 ITGAE GNAS FDFT1 PGAM4 LSM6 PSRC1 SOAT2 PGM1
STMN1 SUV39H1 CCNA2 GTF2A2 THAP11 ALDOC TMEM109 HSPB1 SLC37A4 POLR1A NUP85 POLE2 HAT1 CDK4 ICAM3 ZW10 HMGCS1 CDC20 RFC2 CASP7 BIRC5 RNASE7 ZNF274 HSD17B11 LBR
TOP2A COG7 ST6GALNAC2 HMGA2 CHEK2 ABCB6 ASF1B RPIA PSMG1 DHX29 AKR7A2 GLT8D1 PARP1 POP5 UBE3C PKIG G3BP1 ZDHHC6 SS18L2 MIS18A SLC2A6 SHMT1 STIMATE LAGE3 BNIP3
RFC5 CETN2 HACD3 SLC35A1 VDAC1 ARFIP2 EPB41L2 NUCB2 TK1 NUDT1 LOC124907782 PRUNE1 HADH ECH1 SNRNP25 SLC7A5 TFDP1 MRPS2 DFFB PSME2 TSEN2 NLRP2B DHFR TMEM97 RBM15B
PPIC ANP32A FBXL12 PAGR1 TBC1D10C PSMD6 HMGN3 NCAPG2 HSPA1A ARF5 PGRMC1 CCNB2 PSMA4 HTD2 NFKBIA TRIP13 UNC119B FANCI HMOX1 TIMM22 LZTFL1 ATP5IF1 FEN1 P4HA2 KIF15
AGL KDELR2 IFT81 PXMP2 MAPK9 DECR1 INTS3 NENF ALG6 RUVBL1 PAFAH1B3 KLHDC2 TOR3A MLEC PSME1 ZNF83 MYH10 NEK4 SLC25A1 CDK2 PEX11A STUB1 ADI1 MRPL11 MSH6
TMCO1 MSTO1 TM9SF3 GINS2 TEDC2 PARN BCL7C CASP3 FIRRM CCDC47 LSM3 MYCBP RPA3 HIRA HMGN2 PYCR3 CDC6 MRPS7 SLC2A4RG MRPL39 EDEM1 SHQ1 QTRT1 KIF11 ELP5
MRPL16 GAMT CPA2 NUP62 PDF BNIP3L ZNF273 POLR2J3 KIF14 NELFCD KIFC1 CADM1 CENPS-CORT UBE3B DAG1 PLK1 FZD7 FAM174B PDIA5 TRIM52 ITGB3BP PRCP TRMT5 CDC40 C2CD5
COPS7A GINS1 RMI1 TATDN2 CFAP20 COG4 TMEM183A UBE2A TMEM243 TMED10 SPPL2A MSH2 FANCG POP7 KANSL1 CDK5 SLC25A20 POLI RXYLT1 LRIG1 ECM2 PAXIP1 TP53RK UBE2G2 CIRBP
MOCS2 RRM2 GID8 PIGN PROS1 IFT52 PCBD1 MCM10 CD99 RPL26L1 ASPM DUT ANKRD10 IDH1 ABT1 FIS1 PTTG1

Gene list: CRCGN012_HEPG2_24H:G06
rotenone 1.26 um perturbation at 24 h in HEPG2 (Carcinogenome)
